Set: Sivelestat (sodium tetrahydrate)_NCI-H1792
Species: Homo sapiens
Database: Harmonizome dataset Tahoe Therapeutics Tahoe 100M Perturbation Atlas
Description: Sivelestat (sodium tetrahydrate) perturbation in NCI-H1792 cell line (Tahoe Therapeutics)
Set type: drug perturbation
Association: gene-drug perturbation associations by differential expression of gene following drug perturbation
Measurement: gene expression by RNA-seq

Increased expression (100):
FNDC3B, PDE4D, SIPA1L1, NAMPT, CD44, EFNA5, CD55, USP34, PTPN12, SRGAP1, ARHGAP5, AKAP13, OSMR, NAV2, HIF1A, RBM39, SOD2, DOCK5, HIVEP2, NRG1, DSCAM, RERE, MAP4K4, RBMS3, RAB27B,
STC1, GPRC5A, IGFBP3, NRP1, CXCL8, BMAL2, PITPNC1, JMJD1C, KDM2A, ZC3H12C, PTGS2, GRB10, CAMK1D, GOLGA4, TRIO, PELI1, ZEB2, MON2, TFPI, ELL2, SEC31A, ATP13A3, PID1, NPC1, MAP3K5,
SMAD3, RAB1A, CDCP1, AGAP1, LOX, AKAP12, SLC5A3, ANKRD28, PCNX1, ANKRD17, FAM20C, ITGB1, ITGAV, NGLY1, DLG1, LHFPL2, ABCA1, PHLDA1, DOCK4, AKAP9, MINDY2, CSGALNACT1, ADD3, SIK3, RUNX2,
ANTXR2, KYNU, SERPINE2, VMP1, GLCCI1, IL6ST, ATXN1, SEC23A, COPA, TTC28, MKLN1, TBL1XR1, HAS2, SDK1, FRMD4A, MEF2A, EXT1, DAB2, YME1L1, PPFIBP1, DPYSL3, BIRC6, NBAS, TM4SF1, ZFC3H1

Decreased expression (100):
TMSB10, FTL, VIM, MT2A, SERPINE1, FN1, RPS19, ITPR1, PTMA, RPS12, RPLP1, RPS3, NAP1L1, RPL37A, RPL35A, IER3, RPLP2, RPL36, MARCKS, RPL12, RPS8, HSP90AB1, RPS6, RPL17-C18orf32, B2M,
RPL9, EGR1, RPL18, RPL7A, COXFA4L3, RPL19, DDIT4, DDIT3, HMGA1, YBX1, RPS17, RACK1, RPL23, TPI1, RPS16, RPS27, HSP90B1, RPS25, COL7A1, SLC38A1, RPL11, ATP5MC2, RPL32, EIF1, RPL31,
RPL7, KTN1, NDRG1, NPM1, PAPPA, TIMP1, GSTP1, IFITM3, GNAS, RPL5, ENO1, RPL13A, SEC61G, RPL37, ATP5F1E, RPL28, RPL34, LMNA, IMMP2L, ACTG1, MAP1B, PFN1, WLS, LDHB, POTEF,
COX4I1, CFAP20DC, LRMDA, COXFA4, RPL15, PTP4A2, TGFB1, SYT1, ANXA1, EIF4A1, S100A6, UBA52, SUMF1, TOMM20, HNRNPH1, RPS24, LGALS1, RAB13, MX2, PCBP2, ABL2, RPS14, IFI6, TPT1, HMGA2
